Organism: Homo sapiens
Source: Harmonizome dataset Carcinogenome Chemical Perturbation Carcinogenicity Signatures
Set type: small molecule perturbation
Association: gene-small molecule perturbation associations by differential expression of gene following small molecule perturbation
Measurement: gene expression by L1000 assay

Increased expression (27):
DDX42, ABCC5, EAPP, LGMN, PROS1, LAGE3, AGL, WFS1, HBA1, KIF5C, SRP54, MEIS2, E2F2, DENND2D, RNASE4, HBB, DENND2B, MAP2K5, PPP2R2D, PSMA6, SEC14L4, MNS1, RNF103, FAM110A, BRINP3,
VAMP7, APOA2

Decreased expression (36):
KRT14, COTL1, TUBA4A, UFM1, TNIP1, PCNA, TIMM9, HSPA8, NRIP1, LYPLA1, TKT, PRPF4, TARBP1, PMM2, MT1X, IGF2BP2, LSM5, HOXA5, SSR3, ATP5F1E, RTRAF, ATP6V1H, CIAPIN1, UCHL3, P3H4,
URGCP, REEP5, LOC107986346, PROSER1, TLE1, IGFLR1, SMC1A, HAT1, COX5A, EIF3H, FKBP9

Gene set: CRCGN016_MCF10A.TP53.M_24H:J05
dioxane 34.33 um perturbation at 24 h in MCF10A.TP53.M (Carcinogenome)
